# CPC014 HT29 6H-hy-10459-10.0

Organism: Homo sapiens
Source: Enrichr library LINCS L1000 Chem Pert
Set type: genes differentially expressed after treatment with a drug or compound
Resource: https://clue.io/

Up-regulated or higher (64):
AAK1, ACSF2, ADARB1, AGER, ATP6V0A1, CAND1, CAPN9, CASQ2, CCL17, CEP72, COCH, DCAF11, DECR2, DICER1, DPT, DTNA, DTX2, ECPAS, GGA2, GNG5, GTF2E1, GYG2, H4C3, HAVCR1, HTR3A,
HUS1, ID4, IDH3A, IDH3B, IER3IP1, IFNW1, IGF2R, IGFALS, ITGA2B, KCNA3, KDM4A, KIF1C, LEPR, LGI2, LGR4, MLN, NEUROD6, NPL, NPY, NUDT18, P2RY2, PPFIBP2, PPIA, PRKX, PRR16,
RADX, RNF19B, RTN3, SHTN1, TAF1D, TBX10, TCF3, TG, TMPRSS3, UTP14A, WFDC8, WSB1, ZBTB24, ZKSCAN4

Down-regulated or lower (176):
ALX3, ARPC2, PLSCR3, BBIP1, COPS7A, SGCB, DDR1, CENPM, CA12, STAT3, DSCR4, NMT1, PSMD2, SMNDC1, GRIN2C, ANXA11, ELAC1, ARHGAP25, ZSCAN16, ZNF839, CYP27B1, DDIT4, MNAT1, MELK, IGL,
KHDC4, ALOX12, PVRIG, GNA12, BAD, DPP6, CD86, GJB1, ADAM23, GNG11, HFE, CREB3L1, ZSCAN12, APOBR, CCT8, PSMC6, TCERG1, ASB1, BFAR, DR1, CHI3L1, ARHGAP28, FCHSD2, EPO, BMP15,
AP1M2, BCR, AICDA, HSP90AB1, HAND2, CYLD, KLHL21, ZNF451, HSD17B11, ANGPTL2, HS3ST1, CHRNG, PSME2, ZP2, CLDN9, CCL5, COL8A1, LIPA, OXCT1, ABCD2, CCNT2, RALA, BNIP3L, ZNF586, HLTF,
ZRSR2, ZNHIT1, DEPDC5, GADD45A, CYBB, TWF2, ZNRF4, ZNF93, ANK1, GOSR2, CST1, JADE2, PLAAT1, GABRE, ACAT1, PLCB3, PUM2, GRB10, SLC25A14, STAT5B, FLOT1, YJU2, ELF5, SOX11, HIKESHI,
SESN1, CTRL, ABCF1, CTF1, CEP83, EIF2B1, AURKA, EDA, DCAF8, FERMT2, GNPDA1, HDAC6, FKBP4, COL9A2, FUT3, ABCA6, ZNF84, METRN, PTGS1, DHRS2, CREB3L2, ZZEF1, SMIM2, CASP3, CAV1,
HROB, NNT, PPIL2, CCN2, SH3BP5, PCM1, CALM1, FAM149A, CA4, DCP1A, RFX5, ZPBP, ZYX, AKR1C1, TIMP2, ABCA5, EML3, DAXX, CAMK1G, ICAM3, CCDC40, DNAJA3, CROCC, CHIC2, APOC1,
AMACR, ASIC2, P4HTM, POLR1HASP, BHLHE40, CCDC33, ARIH2, JMJD6, CDV3, FGFR2, ATP2C1, EGFR, ATG9A, AUH, HSPH1, BSPRY, MAP3K4, CYP4A11, DENR, PTK2B, NPRL2, ICAM1, EED, GDNF, PSPH,
ESPL1
